Organism: Homo sapiens
Source: Enrichr library LINCS L1000 Chem Pert
Set type: genes differentially expressed after treatment with a drug or compound
Resource: https://clue.io/

Up-regulated or higher (54):
ADH5 BATF PPP1R7 APIP ELP4 DDX28 STXBP1 DDB2 DICER1 APOE ASB4 L1CAM ENC1 CCDC177 CDC20 AP1S1 RTN3 UBE2C BNC2 TP53BP1 TRIM13 DDX31 IFNW1 GNL3L GHR
DTL TMEM106C BTBD2 UBQLN2 CNOT4 PROS1 ZNF329 GRID2 SH3BP5 ARL4A CYP2A7P1 KNG1 ATP6V1E1 MISP ZWILCH ERG NOTCH1 ELAVL2 DGCR6L SLC27A3 NR4A3 ASRGL1 AURKA CDHR1 CYP2W1
ACSF2 FRS2 ZWINT C2CD5

Down-regulated or lower (101):
GUCA2B, CD47, TSR3, NUSAP1, CASP10, GPATCH3, BAD, AHSA1, ANKRD36BP2, HGF, PUM2, NGRN, EID1, ZNF839, MELK, ARHGEF40, GTF2A1, ARHGAP25, AKR1A1, GRK3, FRAT2, GPR161, H2BC5, DDX27, APAF1,
PRUNE1, TRAPPC6A, STAT5B, ASB1, CAPNS1, SLC35A1, CDKL5, LSR, PSME2, FGF18, ATG12, BEND5, H2AC8, ATP5MJ, ACOT13, ELMO1, BTN3A1, C2CD2, FERMT2, COA1, CD86, CAPRIN1, CSNK1G1, DBN1, ANKRD27,
GNG11, EGFR, ISL1, BCAT1, ACAP1, DNAJC1, EIF4G1, COL5A1, TFDP1, CCDC40, ESRRA, OXCT1, ABCC6, COL4A6, FUBP1, CD84, MYL9, ABCC8, ITGB5, CNTLN, GFI1B, WASF3, ARMC8, GPR25, ACTL8,
CAV1, FMO2, ARHGDIB, GMPR2, CNIH1, CCDC33, GMIP, COMT, KIF14, CDH18, GK, ACTB, CES3, HROB, ZC2HC1C, ZPBP, GSTA1, DEGS1, DAXX, RPN1, ARHGEF10, DUSP3, BAZ2A, ARHGAP1, GPLD1,
CIC

Gene set: CPC006 MCF7 6H-BRD-K28907958-11.1
